Organism: Homo sapiens
Source: Enrichr library LINCS L1000 Chem Pert
Set type: genes differentially expressed after treatment with a drug or compound
Resource: https://clue.io/

Up-regulated or higher (38):
- TM4SF1 (transmembrane 4 L six family member 1)
- LSM14A (LSM14A mRNA processing body assembly factor)
- ALG8 (ALG8 alpha-1,3-glucosyltransferase)
- EP400 (E1A binding protein p400)
- CLPX (caseinolytic mitochondrial matrix peptidase chaperone subunit X)
- AMDHD2 (amidohydrolase domain containing 2)
- MBNL1 (muscleblind like splicing regulator 1)
- NAXD (NAD(P)HX dehydratase)
- MARS1 (methionyl-tRNA synthetase 1)
- AMZ2 (archaelysin family metallopeptidase 2)
- ASRGL1 (asparaginase and isoaspartyl peptidase 1)
- CPNE6 (copine 6)
- DSG2 (desmoglein 2)
- CACYBP (calcyclin binding protein)
- EPN2 (epsin 2)
- AOX1 (aldehyde oxidase 1)
- CLTA (clathrin light chain A)
- BLOC1S1 (biogenesis of lysosomal organelles complex 1 subunit 1)
- BRD3OS (BRD3 opposite strand)
- CDH3 (cadherin 3)
- CARMIL1 (capping protein regulator and myosin 1 linker 1)
- CIZ1 (CDKN1A interacting zinc finger protein 1)
- TRIM13 (tripartite motif containing 13)
- SLC27A3 (solute carrier family 27 member 3)
- STK10 (serine/threonine kinase 10)
- PTK2B (protein tyrosine kinase 2 beta)
- HESX1 (HESX homeobox 1)
- BTF3P11 (basic transcription factor 3 pseudogene 11)
- POU3F2 (POU class 3 homeobox 2)
- GCAT (glycine C-acetyltransferase)
- FBXO9 (F-box protein 9)
- CBLL1 (Cbl proto-oncogene like 1)
- SMNDC1 (survival motor neuron domain containing 1)
- C2orf68 (chromosome 2 open reading frame 68)
- GRID2 (glutamate ionotropic receptor delta type subunit 2)
- NOTCH1 (notch receptor 1)
- ADH5 (alcohol dehydrogenase 5 (class III), chi polypeptide)
- BATF (basic leucine zipper ATF-like transcription factor)

Down-regulated or lower (12):
DDX28, KRTAP9-9, APOC4, LPGAT1, ASGR2, DTX2, FAH, IL13RA1, OR7C1, IFNW1, GNAS, BRCA2

Set: CPC013 MCF7 6H-BRD-K45818044-10.0
